# A549 NAVITOCLAX 100NM 24H

Organism: Homo sapiens
Source: Enrichr library Sciplex Drug Perturbation Signatures 2025
Set type: genes differentially expressed after treatment with a drug or compound
Resource: https://jaspar.elixir.no/

Up-regulated or higher (498):
SYNGR2, BCAP29, RAD51C, ZNF652, NCKAP5, HM13, CEP192, BRI3BP, NIPSNAP1, SEPHS1, UBR2, CAV1, ABHD2, KDM6A, SLC31A1, MMP28, DTL, PTBP1, MGST2, GSTP1, SET, PTPN11, AP1S3, VEZT, CTNNB1,
NFAT5, USO1, EDF1, FASTKD1, ZNF235, CCT7, GPBP1, PEG10, ARID1B, HIPK2, ABTB3, RNF167, TUBD1, GABRB3, SLC35B4, DNA2, IGF2BP2, FGD4, ZNF680, KIF3B, APPL2, CSDE1, MGST1, FER, TRAPPC9,
SAMD4B, TMEM161B, DCTN4, ZMYND8, BTBD9, MAP3K4, RNF217, NCOA3, MED15, EREG, UBASH3B, CHST11, RAD23A, SRC, HSDL2, CLASP2, KIF21A, CEMIP2, RRM2, PLEC, RUFY2, PFN1, DDX18, PBRM1, LRIF1,
PDE1C, ARHGAP12, C2CD3, JUP, ZNF280D, MAP3K13, CLIP2, ITPR3, SYNE2, KMT2C, FAM219A, DNM1L, CORO1B, TPD52, HMG20A, PIBF1, SKA2, RAB3B, ZNF367, RNF111, ZMYND11, KRT8, PSMA1, TESC, TACC2,
EPN2, FGD6, PTPN12, CLEC16A, STAT3, SCAI, AKR1C2, POLR2L, ROBO1, FAM168A, YTHDC2, POC1B, MAP7, SMC5, ERC2, NPAS2, GIPC1, JPT1, LMNA, SPICE1, GMCL1, CUX1, TBC1D14, S100A4, CELSR1,
FLNB, PPP2R2D, DNM2, GAPDH, NUSAP1, YWHAE, NUMA1, PEX14, MINK1, COPA, ZC3H13, AKR1B1, UBE2M, NDUFB9, FANCA, AFTPH, INTS6, GRK5, AKR1C1, NDRG3, IQGAP2, ALG10B, MYL12A, AKR1C3, NEDD9,
HMOX1, UGDH, CCT3, PHLPP1, RERE, AKR1B10, MANBA, ZNF655, UBN1, FRYL, S100A6, RAD51B, DUSP16, NEDD4, SSR4, PLCE1, RPL31, CIZ1, TEX9, ANXA4, RAB10, PAQR5, PHACTR4, QSER1, DYNC1I1,
ZFP36L1, ARHGAP11B, ACLY, LRP10, PTPN14, COG5, AHI1, DCAF6, PTMS, KHSRP, ATXN7L1, SH3RF2, INVS, DNM1, SERPINE1, DIAPH2, RDX, PCBD1, GPX2, ARRDC2, POFUT3, TBC1D5, ENSA, SETD2, ROCK2,
TNFRSF10A, TRRAP, EPHX1, ZNF787, P2RX4, RAPH1, PRKCA, AGPAT3, NUP62CL, SCFD1, NEB, AOPEP, KATNBL1, NUDCD3, BUD23, STAG2, DPY19L1, ADGRL2, RRP12, VAPA, MAML3, ABI2, TACC1, WDR59, VPS25,
NUCB2, CLU, FTL, SPIDR, CPNE4, BBS9, S100A10, SLC25A17, TUBA1B, GRB2, GRSF1, ANXA1, LOC112694756, ATP2A2, SLF2, POLG2, IGSF11, LGALS3BP, BRCA1, PKP4, ATG7, ARRB1, VAV3, CTNND1, RPH3AL,
HDAC4, MACF1, ASPH, KIF3C, CHLSN, USP32, LCMT1, ZNF106, RNASEH1, ZBTB38, TMEM65, UQCRQ, KLHL36, PCNX2, NR2C2, PLEKHA6, NOP2, PRKD2, ALDH3A1, PKM, ARHGAP32, FUBP3, HIBADH, PTPRK, CHCHD2,
FAF1, GLI2, UBL4A, EGLN1, USP14, IGF2BP1, PDE4B, GNAS, CFDP1, ST7L, ALDH1A1, FIGN, SRSF4, MAST2, SPECC1, SERGEF, NCOR1, PCCA, BLM, GAPVD1, ACTN4, CEP128, FADS2, MIPOL1, PRC1,
KRT7, DDX52, ITCH, ASH1L, SIK3, MYO1E, GRB14, CEP350, ATG5, NACA, LRIG1, MYEOV, HNF1A, PHF14, GPRC5A, PPFIBP1, ENDOD1, UBTF, PHF21A, PSMD1, GGA2, CAMKMT, NPLOC4, SACK1D, ZNF292,
LRP6, EPRS1, PSMA5, UBE2K, HSPA4, PRRC2B, PHTF1, UBE2R2, ARMH3, CLN6, CDC42BPA, TOP3A, COX7C, PRPF31, UPF2, FRMD3, NAA50, UBA2, ACACA, CYP24A1, TMCC1, RIPK2, WDR45, PUDP, GFOD1,
TM4SF20, IARS2, WASF1, RFWD3, WWC1, KNOP1, DYNC2H1, ZCCHC7, NT5C2, PDS5A, ARID2, GOLIM4, EGFR, STAM2, PPP3CA, VAMP8, EMC10, TPGS1, WWOX, MYO9A, OXR1, CHD3, SMYD3, BAX, RECQL,
TAF15, EXOC4, MAPK1, PBX1, MYDGF, KLHDC10, SMIM14, ANKRD13C, RFX1, WDR76, OSGIN2, CRK, PLCD3, ATAD5, CTBP2, AHSA1, ARHGAP18, KANSL1, CYRIB, CERS6, STIL, FNBP1, HDGF, PSMB7, TNFRSF1A,
PYGB, MYH9, GPC6, LDHA, KIF23, TRIM28, UTRN, MAVS, HECTD4, PTMA, WDR62, RACK1, ZNF438, NUP107, TOM1L2, LANCL1, RNF43, SLC7A5, CNST, MGME1, IRAK1, MPG, PRICKLE2, RDH11, FOXN2,
PCSK5, ZNF518A, UBAC2, SRSF9, MARK3, TSPAN15, FTH1, RRBP1, UBE2H, EIF5AL1, DIAPH1, GNG12, IRS2, MTUS1, SUZ12, KRT18, MAP3K14, NDUFA10, TCF12, MZT2A, SLC38A2, CEACAM6, PMEPA1, USP3, SVEP1,
RNF115, SLC16A4, PEAK1, PHGDH, LAMP1, OAZ1, NSD2, RAB3GAP1, VPS13B, VGLL4, IMMT, ATP5MJ, TOP2A, AREG, GABARAPL1, PHIP, ERRFI1, PALLD, UBE4A, ATP7A, ACOT8, ZNF875, HSP90AB1, NOSTRIN, MPZL1,
NR6A1, PLEKHH2, USP6NL, YARS1, PA2G4, EMSY, COX8A, TMBIM6, SLC11A2, RAB15, CDKAL1, ERCC6, UBE2O, NAPEPLD, N4BP2L2, GLO1, ABCC2, DAPK1, RBMS2, HNRNPLL, DENND5B, DHDDS, COX5B

Down-regulated or lower (500):
ABCC3, ABCC4, ABR, ACBD6, ACIN1, ACTG1, ADAM17, ADCY8, ADD2, AGFG1, AGR2, AGTPBP1, AKAP10, AKAP13, AKAP9, AKT3, ANK3, ANKRD11, ANKRD17, ANKRD30A, ANKS1A, ANO6, AP2B1, APBB2, APP,
ARHGAP26, ARHGEF12, ARHGEF28, ARHGEF3, ASAP1, ASXL1, ASXL2, ATE1, ATF6, ATP5MC2, ATP8B1, ATRX, AUH, AVL9, AVPI1, B4GALT1, BCAS3, BCL2L13, BCL9L, BHLHE40, BIRC6, BLTP3B, BMPR1B, BNIP2, BOD1L1,
BPTF, BRD4, BSG, BTN3A3, CA12, CACNA2D1, CAMK2N1, CAPNS1, CAPRIN1, CBFB, CCDC47, CCNYL1, CCT4, CD63, CDC37, CDK5RAP1, CDK5RAP2, CENPF, CEP112, CHD7, CHN1, CLASRP, CLIP1, CLMN, CNKSR3,
CNOT1, CNOT10, CNTNAP3B, COL4A5, CORO1C, COX4I1, CRIM1, CSGALNACT1, CSPP1, CTSD, CUL1, CYP20A1, DCBLD2, DCDC2, DCUN1D4, DGKD, DGKH, DHX8, DIS3L2, DLGAP4, DMAC2, DNAAF9, DNPEP, DOCK10, DOCK5,
DOP1B, DSG2, DSTN, EHBP1, EIF2AK2, EIF2S2, EIF4G2, EIF5B, ELL2, ELMOD3, EML4, ENOSF1, EPS8, ERC1, ESCO1, ETF1, ETNK1, EZR, FA2H, FAF2, FAM107B, FAM177A1, FBXL20, FBXO34, FCHSD2,
FGB, FHIT, FILIP1, FMNL2, FN1, FNBP4, FNDC3B, FOSL1, G3BP1, GALNT1, GALNT10, GALNT15, GATAD2A, GATAD2B, GBE1, GCC2, GCLM, GFPT1, GLDC, GLG1, GLIS3, GMDS, GNAI1, GNAL, GNAQ,
GOLGA4, GOLM1, GOSR1, GPATCH2L, GPATCH8, GPCPD1, GPR135, GRAMD1A, GULP1, HADHB, HDLBP, HGSNAT, HIF1A, HIP1, HIPK3, HKDC1, HNRNPK, HNRNPU, HOMER2, HOOK3, HSD17B11, HSP90B1, HSPA5, HSPA9, IGF1R,
IGSF1, INPP4B, IPO7, IPO9, IQCB1, IQGAP1, ITFG1, ITGAV, ITGB1, JMJD1C, KCNT2, KDELR1, KIFC3, KLHL5, KNL1, KYNU, LAMA5, LAMB1, LARGE1, LARP4, LARP4B, LATS2, LBR, LDHB, LIMCH1,
LOC102724023, LONP2, LPGAT1, LRMDA, LRP1B, LRP5, LRRC58, LRRFIP1, LSM14A, LUC7L3, MACROD2, MAGED1, MAGI3, MAGT1, MAP1B, MAPKAP1, MARCKS, MCM9, MCU, MDN1, MECP2, MED13, MEF2A, MEGF8, METAP2,
MIS18BP1, MLPH, MPP3, MRPL13, MRRF, MRTFB, MSH2, MSH3, MSI2, MTA3, MTR, MUC5AC, MUC5B, MUSK, MVP, MYO19, MYO1B, NAA15, NAP1L1, NBEA, NCAPD2, NCOA1, NEO1, NFATC2IP, NFIB,
NGLY1, NLN, NR2C1, NRCAM, NRDC, NRG1, NRP1, NSD3, NTN4, NUCKS1, NUP98, OPA3, OPHN1, P4HA1, PABPC1, PACS1, PACSIN2, PAFAH1B1, PANK2, PAPPA, PARD3B, PATJ, PAWR, PCDH9, PCDHB16,
PCED1B, PCNX1, PDCD6IP, PDE10A, PDE4D, PDE8A, PDE8B, PDLIM5, PDSS2, PDXDC1, PELI2, PFKP, PGK1, PHC3, PHKB, PI4KA, PIAS1, PIEZO2, PIKFYVE, PIP4K2A, PLAUR, PLD3, PLD5, PLEKHA5, PLXNA2,
PMM2, POTEF, PPM1D, PPP2R5E, PPP4R2, PPP4R3B, PPP6R2, PREPL, PRKCSH, PRKDC, PRNP, PRPF8, PRSS23, PSD3, PSMD14, PSME4, PTGR1, PTPRF, PTPRJ, PTPRM, PUS7, RAB1A, RAB22A, RAB5A, RAI1,
RAI14, RALGAPA1, RANBP17, RAP1GAP2, RAPGEF2, RASSF3, RBM39, RBM6, RBMX, RC3H2, REST, RFX7, RHEB, RHOA, RHPN2, RIN2, RLF, RNF145, RNF213, RPL10A, RPL23A, RPL28, RPL29, RPL3, RPL30,
RPL34, RPL35, RPL8, RPLP0, RPS18, RPS2, RPS6, RRAS2, RSF1, RTN4, SARAF, SDCCAG8, SEC11A, SEMA3C, SENP6, SEPTIN6, SEPTIN9, SERINC5, SESTD1, SETBP1, SETD5, SETDB1, SETX, SH3PXD2B, SHANK2,
SHLD1, SHTN1, SIPA1L1, SLC22A3, SLC25A13, SLC25A21, SLC25A3, SLC25A43, SLC30A5, SLC35F3, SLC38A1, SLC45A4, SLC4A7, SLC7A11, SLIT3, SLMAP, SMC3, SMG6, SMIM44, SND1, SNX13, SNX25, SOS2, SP100, SP3,
SPAG9, SPPL2A, SPRED2, SPTBN1, SQSTM1, SREBF2, SRGAP1, SSH1, SSR1, SSR2, SSR3, ST6GAL2, STK38, STX5, STX8, STXBP4, STXBP5, SUPT6H, SVIL, TAF1, TANC2, TASP1, TBC1D8, TBCE, TBK1,
TBL1X, TENT2, TFCP2, TFPI, TGFBI, THOC2, THSD4, THSD7A, TKT, TLK1, TMC5, TMED10, TMED3, TMEM120B, TMEM245, TMOD3, TNRC6B, TOP2B, TP53, TP63, TPM1, TPM4, TRAP1, TRIP12, TRNAU1AP,
TRPM7, TSPAN14, TTC1, TTC28, TTL, TUBGCP5, TYW1, UBAP2, UBE2E2, UBE3C, UBR1, UBR4, UBR5, UEVLD, UGGT1, UNC5D, USP15, USP36, USP53, USP8, UTP20, UTP4, VCL, VPS29, WAC,
WDR26, WDR33, WDR70, WDR72, WIPI2, XRCC4, XRN2, YIPF4, YWHAG, YWHAQ, YY1AP1, ZBTB20, ZC3HAV1, ZDHHC14, ZDHHC17, ZFC3H1, ZFHX3, ZFX, ZMAT4, ZMYM2, ZNF207, ZNF331, ZNF33A, ZNF638, ZRANB3
